# BRD-K27376241

Organism: Homo sapiens
Source: Harmonizome dataset LINCS L1000 CMAP Chemical Perturbation Consensus Signatures
Set type: small molecule perturbation
Association: gene-small molecule associations by differential expression of gene following small molecule perturbation
Measurement: gene expression by L1000 assay

Increased expression (4):
PSMD4 MIA3 VPS13A MEX3D

Decreased expression (12):
ALDOA, EPHA3, CPNE1, DLX6, DENND1A, IKZF1, SCAND1, IL3RA, COG2, CLTC, GPR153, RPL17
